Organism: Homo sapiens
Source: Harmonizome dataset Tahoe Therapeutics Tahoe 100M Perturbation Atlas
Set type: drug perturbation
Association: gene-drug perturbation associations by differential expression of gene following drug perturbation
Measurement: gene expression by RNA-seq

Increased expression (100):
- NALF1 (NALCN channel auxiliary factor 1)
- NRG1 (neuregulin 1)
- IGF2 (insulin like growth factor 2)
- AKAP12 (A-kinase anchoring protein 12)
- ANTXR1 (ANTXR cell adhesion molecule 1)
- EXT1 (exostosin glycosyltransferase 1)
- ACTG1 (actin gamma 1)
- PTPRD (protein tyrosine phosphatase receptor type D)
- EEF2 (eukaryotic translation elongation factor 2)
- THSD4 (thrombospondin type 1 domain containing 4)
- TRIO (trio Rho guanine nucleotide exchange factor)
- RNF213 (ring finger protein 213)
- LSAMP (limbic system associated membrane protein)
- FMN1 (formin 1)
- RPL23 (ribosomal protein L23)
- DST (dystonin)
- HSPA8 (heat shock protein family A (Hsp70) member 8)
- HIVEP2 (HIVEP zinc finger 2)
- DNM3 (dynamin 3)
- TLE4 (TLE family member 4, transcriptional corepressor)
- NAP1L1 (nucleosome assembly protein 1 like 1)
- TPST1 (tyrosylprotein sulfotransferase 1)
- IGFBP3 (insulin like growth factor binding protein 3)
- CPED1 (cadherin like and PC-esterase domain containing 1)
- MYCN (MYCN proto-oncogene, bHLH transcription factor)
- ZBTB20 (zinc finger and BTB domain containing 20)
- LOC112694756 (uncharaterized LOC112694756)
- MAP1B (microtubule associated protein 1B)
- DGKH (diacylglycerol kinase eta)
- RPL35A (ribosomal protein L35a)
- TENM4 (teneurin transmembrane protein 4)
- RBMS3 (RNA binding motif single stranded interacting protein 3)
- TEAD1 (TEA domain transcription factor 1)
- MYH9 (myosin heavy chain 9)
- AOPEP (aminopeptidase O (putative))
- HNRNPA2B1 (heterogeneous nuclear ribonucleoprotein A2/B1)
- SON (SON DNA and RNA binding protein)
- FAM107B (family with sequence similarity 107 member B)
- NPAS2 (neuronal PAS domain protein 2)
- SRRM2 (serine/arginine repetitive matrix 2)
- AUTS2 (activator of transcription and developmental regulator AUTS2)
- VGF (VGF nerve growth factor inducible)
- LRFN5 (leucine rich repeat and fibronectin type III domain containing 5)
- GREM2 (gremlin 2, DAN family BMP antagonist)
- NUMA1 (nuclear mitotic apparatus protein 1)
- FRMD4A (FERM domain containing 4A)
- MSI2 (musashi RNA binding protein 2)
- IGF1R (insulin like growth factor 1 receptor)
- CNTN4 (contactin 4)
- FN1 (fibronectin 1)
- APP (amyloid beta precursor protein)
- HNRNPC (heterogeneous nuclear ribonucleoprotein C)
- TPT1 (tumor protein, translationally-controlled 1)
- PACS1 (phosphofurin acidic cluster sorting protein 1)
- PGK1 (phosphoglycerate kinase 1)
- TMSB10 (thymosin beta 10)
- PRKCA (protein kinase C alpha)
- PTPRE (protein tyrosine phosphatase receptor type E)
- BICD1 (BICD cargo adaptor 1)
- CEMIP (cell migration inducing hyaluronidase 1)
- NONO (non-POU domain containing octamer binding)
- KLHL13 (kelch like family member 13)
- SMURF2 (SMAD specific E3 ubiquitin protein ligase 2)
- SCG2 (secretogranin II)
- HNRNPU (heterogeneous nuclear ribonucleoprotein U)
- UNC5C (unc-5 netrin receptor C)
- DDX5 (DEAD-box helicase 5)
- PLEKHA4 (pleckstrin homology domain containing A4)
- SPTBN1 (spectrin beta, non-erythrocytic 1)
- RPL11 (ribosomal protein L11)
- RET (ret proto-oncogene)
- EGR1 (early growth response 1)
- PTPRK (protein tyrosine phosphatase receptor type K)
- CADM1 (cell adhesion molecule 1)
- CRH (corticotropin releasing hormone)
- COL4A2 (collagen type IV alpha 2 chain)
- CHD9 (chromodomain helicase DNA binding protein 9)
- SEPTIN2 (septin 2)
- ADAR (adenosine deaminase RNA specific)
- LUC7L3 (LUC7 like 3 pre-mRNA splicing factor)
- RPL7 (ribosomal protein L7)
- H3-3B (H3.3 histone B)
- RPL37 (ribosomal protein L37)
- ADARB1 (adenosine deaminase RNA specific B1)
- AFF3 (ALF transcription elongation factor 3)
- SP100 (SP100 nuclear body protein)
- SOX4 (SRY-box transcription factor 4)
- HSPA9 (heat shock protein family A (Hsp70) member 9)
- SLIT2 (slit guidance ligand 2)
- HNRNPA1 (heterogeneous nuclear ribonucleoprotein A1)
- ARGLU1 (arginine and glutamate rich 1)
- SYT1 (synaptotagmin 1)
- SIK3 (SIK family kinase 3)
- SEPTIN9 (septin 9)
- PDE10A (phosphodiesterase 10A)
- XRN2 (5'-3' exoribonuclease 2)
- PDZRN3 (PDZ domain containing ring finger 3)
- LIMCH1 (LIM and calponin homology domains 1)
- RPS19 (ribosomal protein S19)
- ACTN1 (actinin alpha 1)

Decreased expression (100):
- DDX1 (DEAD-box helicase 1)
- GAPDH (glyceraldehyde-3-phosphate dehydrogenase)
- PABPC1 (poly(A) binding protein cytoplasmic 1)
- GBE1 (1,4-alpha-glucan branching enzyme 1)
- GOLGA4 (golgin A4)
- MBNL1 (muscleblind like splicing regulator 1)
- VMP1 (vacuole membrane protein 1)
- ZSWIM6 (zinc finger SWIM-type containing 6)
- PLAT (plasminogen activator, tissue type)
- ZCCHC7 (zinc finger CCHC-type containing 7)
- HSPD1 (heat shock protein family D (Hsp60) member 1)
- HIF1A (hypoxia inducible factor 1 subunit alpha)
- PPM1D (protein phosphatase, Mg2+/Mn2+ dependent 1D)
- COL3A1 (collagen type III alpha 1 chain)
- ZNF292 (zinc finger protein 292)
- GPC5 (glypican 5)
- PDE4D (phosphodiesterase 4D)
- MCL1 (MCL1 apoptosis regulator, BCL2 family member)
- ZNF638 (zinc finger protein 638)
- SRP54 (signal recognition particle 54)
- SCD (stearoyl-CoA desaturase)
- RAB3GAP2 (RAB3 GTPase activating non-catalytic protein subunit 2)
- TRIB2 (tribbles pseudokinase 2)
- U2SURP (U2 snRNP associated SURP domain containing)
- PDLIM5 (PDZ and LIM domain 5)
- CNOT1 (CCR4-NOT transcription complex subunit 1)
- KLHL24 (kelch like family member 24)
- USP9Y (ubiquitin specific peptidase 9 Y-linked)
- PAPOLA (poly(A) polymerase alpha)
- PCDH9 (protocadherin 9)
- MAP4 (microtubule associated protein 4)
- SMARCC1 (SWI/SNF related BAF chromatin remodeling complex subunit C1)
- PUM2 (pumilio RNA binding family member 2)
- MKI67 (marker of proliferation Ki-67)
- XPO1 (exportin 1)
- KMT2A (lysine methyltransferase 2A)
- WDR26 (WD repeat domain 26)
- DPH6 (diphthamine biosynthesis 6)
- SCAF11 (SR-related CTD associated factor 11)
- HMGA1 (high mobility group AT-hook 1)
- CDC27 (cell division cycle 27)
- P4HB (prolyl 4-hydroxylase subunit beta)
- TAF1D (TATA-box binding protein associated factor, RNA polymerase I subunit D)
- CD46 (CD46 molecule)
- TIMP2 (TIMP metallopeptidase inhibitor 2)
- NPEPPS (aminopeptidase puromycin sensitive)
- KIF5B (kinesin family member 5B)
- GLS2 (glutaminase 2)
- RIOK3 (RIO kinase 3)
- WDR45B (WD repeat domain 45B)
- ZFP36L1 (ZFP36 like 1 zinc finger CCCH-type)
- KCNT2 (potassium sodium-activated channel subfamily T member 2)
- HOMER1 (homer scaffold protein 1)
- OLA1 (Obg like ATPase 1)
- MXI1 (MAX interactor 1, dimerization protein)
- SCLT1 (sodium channel and clathrin linker 1)
- ASH1L (ASH1 like histone lysine methyltransferase)
- EPHA3 (EPH receptor A3)
- FBXL20 (F-box and leucine rich repeat protein 20)
- LGALS3BP (galectin 3 binding protein)
- RBM27 (RNA binding motif protein 27)
- COG5 (component of oligomeric golgi complex 5)
- USP8 (ubiquitin specific peptidase 8)
- SSBP2 (single stranded DNA binding protein 2)
- ARL6IP1 (ARL6 interacting reticulophagy regulator 1)
- RYBP (RING1 and YY1 binding protein)
- NOP58 (NOP58 ribonucleoprotein)
- SAMD8 (sterile alpha motif domain containing 8)
- RBBP6 (RB binding protein 6, ubiquitin ligase)
- MDM2 (MDM2 proto-oncogene)
- SMC4 (structural maintenance of chromosomes 4)
- TAS2R14 (taste 2 receptor member 14)
- MACROD2 (mono-ADP ribosylhydrolase 2)
- ATP2B4 (ATPase plasma membrane Ca2+ transporting 4)
- RAI14 (retinoic acid induced 14)
- BTG1 (BTG anti-proliferation factor 1)
- CDK19 (cyclin dependent kinase 19)
- GNAS (GNAS complex locus)
- ZBTB41 (zinc finger and BTB domain containing 41)
- MIS18BP1 (MIS18 binding protein 1)
- KIF21A (kinesin family member 21A)
- ASCC3 (activating signal cointegrator 1 complex subunit 3)
- APPBP2 (amyloid beta precursor protein binding protein 2)
- PPP1CC (protein phosphatase 1 catalytic subunit gamma)
- DDR2 (discoidin domain receptor tyrosine kinase 2)
- GOLGB1 (golgin B1)
- PBRM1 (polybromo 1)
- KATNBL1 (katanin regulatory subunit B1 like 1)
- VCL (vinculin)
- CLTC (clathrin heavy chain)
- APOLD1 (apolipoprotein L domain containing 1)
- PHKB (phosphorylase kinase regulatory subunit beta)
- CEP290 (centrosomal protein 290)
- SEC31A (SEC31 homolog A, COPII component)
- CNOT2 (CCR4-NOT transcription complex subunit 2)
- PPP1R12B (protein phosphatase 1 regulatory subunit 12B)
- PKM (pyruvate kinase M1/2)
- RFC3 (replication factor C subunit 3)
- TARS1 (threonyl-tRNA synthetase 1)
- ALCAM (activated leukocyte cell adhesion molecule)

Gene set: Riluzole hydrochloride_CHP-212
Riluzole hydrochloride perturbation in CHP-212 cell line (Tahoe Therapeutics)
